metergoline
Homo sapiens, DSigDB

Evidence: expression signature from Connectivity Map microarrays

Up in HL60 cells (1):
CCL4

Down in MCF7 cells (5):
HSPA4, RCC1, RRN3, RRN3P1, RRN3P2

Up in MCF7 cells (18):
- SLC7A11 (solute carrier family 7 member 11)
- EGR1 (early growth response 1)
- VEGFA (vascular endothelial growth factor A)
- DNAJB9 (DnaJ heat shock protein family (Hsp40) member B9)
- INSIG1 (insulin induced gene 1)
- HMGCR (3-hydroxy-3-methylglutaryl-CoA reductase)
- DDIT4 (DNA damage inducible transcript 4)
- ATF3 (activating transcription factor 3)
- LPIN1 (lipin 1)
- MVD (mevalonate diphosphate decarboxylase)
- GDF15 (growth differentiation factor 15)
- MSMO1 (methylsterol monooxygenase 1)
- HMGCS1 (3-hydroxy-3-methylglutaryl-CoA synthase 1)
- MAFF (MAF bZIP transcription factor F)
- TRIM2 (tripartite motif containing 2)
- BHLHE40 (basic helix-loop-helix family member e40)
- HSD17B7 (hydroxysteroid 17-beta dehydrogenase 7)
- KLHL24 (kelch like family member 24)

Down in PC3 cells (1):
POLH

Up in PC3 cells (17):
ATF3, CCNG2, CTH, CYP51A1, FGF13, GK, IL33R, INSIG1, KDM7A, LRRD1, MIR4680, PDCD4, RNASE4, SCD, SLC4A7, SQSTM1, STC1
